# CPC009 A549 24H-trichostatin a-10.0

Organism: Homo sapiens
Source: Enrichr library LINCS L1000 Chem Pert
Set type: genes differentially expressed after treatment with a drug or compound
Resource: https://clue.io/

Up-regulated or higher (81):
ALAS1 ALG8 AOX1 ARHGDIA BEST2 BIRC5 CACNA1D CAPN10 CASQ2 CCKBR CCNA1 CCNA2 CCND2 CDK10 CDS2 CEP57 CFAP45 CLASP2 COL6A3 CRH CYP51A1 DR1 DSTNP2 ECEL1 EID1
ELP4 FAM234B FBXO24 FRS2 GHR GNAI3 H2AX HNRNPL HTR5A HUS1 IFNA2 IGF2R IL16 IL17RC ITSN1 KBTBD11 LMO4 LSM14A MAP3K4 MIS18A MYNN NEUROG3 NFATC3 NFKB2 NOTCH1
NPM1 NPPB NPRL3 NPTN NRG1 NUSAP1 ODR4 PAGR1 PLXNB2 PNP PTMA PTPN12 RAD50 RELB RFX1 RMC1 RPAIN RRAGA RTN3 SOS2 SYTL2 TADA3 TAF1A TAF7L TCF20
TLL2 VCAM1 ZWILCH ZWINT ZXDB ZXDC

Down-regulated or lower (209):
AASDHPPT, AASS, ABCC6, ACACB, ACTN2, ACTN4, ACVR1, ADAM11, ADAMTS9, ADCY1, ADCY2, ADGRB1, ADGRB3, ADM, AGER, AGK, AIMP2, AKR1C1, AKT3, ALDH6A1, ALG12, ALX3, AMD1, AMIGO2, ANK2,
ANKRD12, ANXA2P1, APBB2, AQP8, ARAP2, ARF1, ARHGAP25, ARIH2, ARL3, ATF4, ATP2A3, ATP2C1, ATP6V0C, ATP6V1C1, ATP6V1D, ATRAID, B3GALT1, B3GAT1, BABAM2, BAHD1, BCKDK, BCL10, BHLHE40, BICD2, BIN1,
BLCAP, BSPRY, C2, CACNB1, CADM4, CASKIN2, CASP3, CAV1, CCL5, CCT3, CD47, CD81, CDHR1, CENPM, CEP83, CHD3, CHL1, CHRNA1, CHRNA4, CHRNG, CLDN18, CLN3, CLTB, CNOT7, COASY,
COL8A1, CORT, CPNE6, CPS1, CRB1, CREB1, CRIM1, CROCC, CSPG5, CUL4B, CYB5B, CYP1A1, DAAM2, DAXX, DDR1, DDX46, DEGS1, DENR, DHRS2, DIDO1, DNAJC4, DPYD, DSCR4, DSP, DUSP3,
DUX1, EHD1, EHMT1, EIF1AX, EIF4A1, ELF5, ELK4, EMC9, EP300, EPHB1, EPM2A, ERGIC3, ERLIN1, EVX1, EYA2, FAM13A, FAM163A, FASTKD2, FDFT1, FOXD2, FPGT, FUBP1, GABRR2, GATA3, GCAT,
GDI2, GFER, GFI1B, GHITM, GMIP, GNA11, GNAO1, GNPDA1, GP2, GPRASP3, GTPBP4, GYG2, GYS1, HADH, HAX1, HBB, HEG1, HHEX, HLA-DMA, HNRNPH2, HROB, IL1A, ILK, JMJD6, JPT2,
KCND3, LAGE3, LINC01558, LINC01565, LOC100170939, LSR, METTL4, MISP, MTCL1, MTDH, MYL9, MYO1F, NOC2L, NOSIP, NPRL2, NUP93, PCLAF, PIGB, PMAIP1, PMM2, POLD4, POLR1HASP, POP4, PRB1, PRKACA,
PSMC6, PVRIG, QTMAN, RAB3GAP1, RAC2, RAP1GAP, RBM15B, RBM6, RFX5, RPAP1, RSRP1, SATB1, SFN, SGF29, SHB, SKIC2, SMNDC1, STAT5B, SUGCT, TCERG1, TMCO1, TMEM109, TMEM258, TOP2A, TPD52L2,
UBE2L6, UBE3B, USP14, VAT1, WNT6, ZDHHC6, ZNF148, ZNF839, ZPBP
